Imiquimod (hydrochloride)_A-172
Homo sapiens, Harmonizome dataset Tahoe Therapeutics Tahoe 100M Perturbation Atlas

Imiquimod (hydrochloride) perturbation in A-172 cell line (Tahoe Therapeutics)

Set type: drug perturbation
Association: gene-drug perturbation associations by differential expression of gene following drug perturbation
Measurement: gene expression by RNA-seq

Increased expression (100):
- IGFBP3 (insulin like growth factor binding protein 3)
- LOX (lysyl oxidase)
- ABCA1 (ATP binding cassette subfamily A member 1)
- AHNAK (AHNAK nucleoprotein)
- LOXL2 (lysyl oxidase like 2)
- COL8A1 (collagen type VIII alpha 1 chain)
- THBS2 (thrombospondin 2)
- SOD2 (superoxide dismutase 2)
- AKAP12 (A-kinase anchoring protein 12)
- KCNMA1 (potassium calcium-activated channel subfamily M alpha 1)
- VIM (vimentin)
- UBC (ubiquitin C)
- DLG1 (discs large MAGUK scaffold protein 1)
- SERPINE1 (serpin family E member 1)
- ADAMTS6 (ADAM metallopeptidase with thrombospondin type 1 motif 6)
- FBN1 (fibrillin 1)
- AKT3 (AKT serine/threonine kinase 3)
- SEPTIN9 (septin 9)
- COL5A1 (collagen type V alpha 1 chain)
- FLNA (filamin A)
- IGFN1 (immunoglobulin like and fibronectin type III domain containing 1)
- EEF2 (eukaryotic translation elongation factor 2)
- SLC39A11 (solute carrier family 39 member 11)
- TRIO (trio Rho guanine nucleotide exchange factor)
- PODXL (podocalyxin like)
- ZC3HAV1 (zinc finger CCCH-type containing, antiviral 1)
- SLC5A3 (solute carrier family 5 member 3)
- SOX9 (SRY-box transcription factor 9)
- CDH13 (cadherin 13)
- DKK3 (dickkopf Wnt signaling pathway inhibitor 3)
- LOC112694756 (uncharaterized LOC112694756)
- UBAP2L (ubiquitin associated protein 2 like)
- ZFP36L1 (ZFP36 like 1 zinc finger CCCH-type)
- HDLBP (high density lipoprotein binding protein)
- C1D (C1D nuclear receptor corepressor)
- SPTBN1 (spectrin beta, non-erythrocytic 1)
- SEMA5A (semaphorin 5A)
- HLA-A (major histocompatibility complex, class I, A)
- P4HA2 (prolyl 4-hydroxylase subunit alpha 2)
- APP (amyloid beta precursor protein)
- BSG (basigin (Ok blood group))
- GOLGA2 (golgin A2)
- L1CAM (L1 cell adhesion molecule)
- NCOR2 (nuclear receptor corepressor 2)
- ITGA3 (integrin subunit alpha 3)
- GFPT1 (glutamine--fructose-6-phosphate transaminase 1)
- PRSS23 (serine protease 23)
- ABI3BP (ABI family member 3 binding protein)
- IQGAP1 (IQ motif containing GTPase activating protein 1)
- MBNL2 (muscleblind like splicing regulator 2)
- MSI2 (musashi RNA binding protein 2)
- HLA-E (major histocompatibility complex, class I, E)
- GULP1 (GULP PTB domain containing engulfment adaptor 1)
- ZBTB20 (zinc finger and BTB domain containing 20)
- ZMIZ1 (zinc finger MIZ-type containing 1)
- PIEZO1 (piezo type mechanosensitive ion channel component 1 (Er blood group))
- AUTS2 (activator of transcription and developmental regulator AUTS2)
- INSIG1 (insulin induced gene 1)
- TMSB10 (thymosin beta 10)
- TRPM7 (transient receptor potential cation channel subfamily M member 7)
- SRRM2 (serine/arginine repetitive matrix 2)
- DHFR (dihydrofolate reductase)
- CD109 (CD109 molecule)
- ARRDC3 (arrestin domain containing 3)
- HUWE1 (HECT, UBA and WWE domain containing E3 ubiquitin protein ligase 1)
- ARHGEF10 (Rho guanine nucleotide exchange factor 10)
- TNIP1 (TNFAIP3 interacting protein 1)
- HERC4 (HECT and RLD domain containing E3 ubiquitin protein ligase 4)
- ZFC3H1 (zinc finger C3H1-type containing)
- CALU (calumenin)
- AP2M1 (adaptor related protein complex 2 subunit mu 1)
- SPIRE1 (spire type actin nucleation factor 1)
- LAPTM4A (lysosomal protein transmembrane 4 alpha)
- DIP2C (DIP2 acetate--CoA ligase C (putative))
- RAB18 (RAB18, member RAS oncogene family)
- AHNAK2 (AHNAK nucleoprotein 2)
- RPL3 (ribosomal protein L3)
- COPA (coat protein complex I subunit alpha)
- MRPS6 (mitochondrial ribosomal protein S6)
- NFE2L1 (NFE2 like bZIP transcription factor 1)
- CELSR1 (cadherin EGF LAG seven-pass G-type receptor 1)
- MMAB (metabolism of cobalamin associated B)
- RASAL2 (RAS protein activator like 2)
- ZEB1 (zinc finger E-box binding homeobox 1)
- MCL1 (MCL1 apoptosis regulator, BCL2 family member)
- PKM (pyruvate kinase M1/2)
- FAM114A1 (family with sequence similarity 114 member A1)
- FN1 (fibronectin 1)
- TTC3 (tetratricopeptide repeat domain 3)
- AFDN (afadin, adherens junction formation factor)
- FRMD5 (FERM domain containing 5)
- CDPF1 (cysteine rich DPF motif domain containing 1)
- NCKAP1 (NCK associated protein 1)
- TPM4 (tropomyosin 4)
- SLC6A6 (solute carrier family 6 member 6)
- HSP90AB1 (heat shock protein 90 alpha family class B member 1)
- COL7A1 (collagen type VII alpha 1 chain)
- ANXA6 (annexin A6)
- PSMD11 (proteasome 26S subunit, non-ATPase 11)
- LDHA (lactate dehydrogenase A)

Decreased expression (100):
- DCBLD2 (discoidin, CUB and LCCL domain containing 2)
- GAPDH (glyceraldehyde-3-phosphate dehydrogenase)
- SPARC (secreted protein acidic and cysteine rich)
- MT2A (metallothionein 2A)
- CD44 (CD44 molecule (IN blood group))
- STAT1 (signal transducer and activator of transcription 1)
- PLAT (plasminogen activator, tissue type)
- S100A10 (S100 calcium binding protein A10)
- FNDC3B (fibronectin type III domain containing 3B)
- SEPTIN7 (septin 7)
- HSP90AA1 (heat shock protein 90 alpha family class A member 1)
- IFIT3 (interferon induced protein with tetratricopeptide repeats 3)
- TEAD1 (TEA domain transcription factor 1)
- LUC7L3 (LUC7 like 3 pre-mRNA splicing factor)
- SIPA1L3 (signal induced proliferation associated 1 like 3)
- RSAD2 (radical S-adenosyl methionine domain containing 2)
- PTPN14 (protein tyrosine phosphatase non-receptor type 14)
- COL1A2 (collagen type I alpha 2 chain)
- TPT1 (tumor protein, translationally-controlled 1)
- ERRFI1 (ERBB receptor feedback inhibitor 1)
- CENPF (centromere protein F)
- RPS6 (ribosomal protein S6)
- TOP2A (DNA topoisomerase II alpha)
- ASPH (aspartate beta-hydroxylase)
- MDM2 (MDM2 proto-oncogene)
- HSP90B1 (heat shock protein 90 beta family member 1)
- RPS2 (ribosomal protein S2)
- RPS8 (ribosomal protein S8)
- IRF2BP2 (interferon regulatory factor 2 binding protein 2)
- SMC4 (structural maintenance of chromosomes 4)
- RPS19 (ribosomal protein S19)
- AGPAT5 (1-acylglycerol-3-phosphate O-acyltransferase 5)
- MX2 (MX dynamin like GTPase 2)
- NUFIP2 (nuclear FMR1 interacting protein 2)
- ITGA2 (integrin subunit alpha 2)
- CLTC (clathrin heavy chain)
- RBM25 (RNA binding motif protein 25)
- NAP1L1 (nucleosome assembly protein 1 like 1)
- RPL28 (ribosomal protein L28)
- ACTR2 (actin related protein 2)
- IFIH1 (interferon induced with helicase C domain 1)
- RUNX1 (RUNX family transcription factor 1)
- RPL36 (ribosomal protein L36)
- RPL26 (ribosomal protein L26)
- RPS24 (ribosomal protein S24)
- NPM1 (nucleophosmin 1)
- RPL35A (ribosomal protein L35a)
- NAMPT (nicotinamide phosphoribosyltransferase)
- PARP14 (poly(ADP-ribose) polymerase family member 14)
- PMP22 (peripheral myelin protein 22)
- RBMS3 (RNA binding motif single stranded interacting protein 3)
- ANKRD12 (ankyrin repeat domain 12)
- RHOBTB3 (Rho related BTB domain containing 3)
- DDX60L (DExD/H-box 60 like)
- RASA2 (RAS p21 protein activator 2)
- HSPD1 (heat shock protein family D (Hsp60) member 1)
- KTN1 (kinectin 1)
- SBF2 (SET binding factor 2)
- POLR2A (RNA polymerase II subunit A)
- RNF19A (ring finger protein 19A, RBR E3 ubiquitin protein ligase)
- SVIL (supervillin)
- ARID4B (AT-rich interaction domain 4B)
- RIGI (RNA sensor RIG-I)
- UBE2E2 (ubiquitin conjugating enzyme E2 E2)
- RPL34 (ribosomal protein L34)
- UBA6 (ubiquitin like modifier activating enzyme 6)
- TRIM56 (tripartite motif containing 56)
- GNB4 (G protein subunit beta 4)
- IL6ST (interleukin 6 cytokine family signal transducer)
- PITPNC1 (phosphatidylinositol transfer protein cytoplasmic 1)
- CFLAR (CASP8 and FADD like apoptosis regulator)
- HS3ST3A1 (heparan sulfate-glucosamine 3-sulfotransferase 3A1)
- MPZL1 (myelin protein zero like 1)
- IFI44 (interferon induced protein 44)
- RPLP1 (ribosomal protein lateral stalk subunit P1)
- HNRNPA2B1 (heterogeneous nuclear ribonucleoprotein A2/B1)
- RPL12 (ribosomal protein L12)
- SPAG9 (sperm associated antigen 9)
- TDRD7 (tudor domain containing 7)
- CLU (clusterin)
- RPL19 (ribosomal protein L19)
- ASPM (assembly factor for spindle microtubules)
- CACNA2D3 (calcium voltage-gated channel auxiliary subunit alpha2delta 3)
- PRKCE (protein kinase C epsilon)
- SP3 (Sp3 transcription factor)
- JMJD1C (jumonji domain containing 1C)
- PPP2R2A (protein phosphatase 2 regulatory subunit Balpha)
- SPATS2L (spermatogenesis associated serine rich 2 like)
- PRKD3 (protein kinase D3)
- RAD51B (RAD51 paralog B)
- ADAR (adenosine deaminase RNA specific)
- PRRC2C (proline rich coiled-coil 2C)
- MAP1LC3B (microtubule associated protein 1 light chain 3 beta)
- PLSCR1 (phospholipid scramblase 1)
- YWHAZ (tyrosine 3-monooxygenase/tryptophan 5-monooxygenase activation protein zeta)
- AGFG1 (ArfGAP with FG repeats 1)
- TENM3 (teneurin transmembrane protein 3)
- TAX1BP1 (Tax1 binding protein 1)
- WSB1 (WD repeat and SOCS box containing 1)
- ZNF638 (zinc finger protein 638)
